Organism: Homo sapiens
Source: Harmonizome dataset LINCS L1000 CMAP CRISPR Knockout Consensus Signatures
Set type: gene perturbation
Association: gene-gene associations by differential expression of gene A following perturbation of gene B
Measurement: gene expression by L1000 assay

Increased expression (250):
DNAJA3, MAP7, COLEC12, AZGP1, RTN2, APOD, TIMP3, KDM5D, ACADVL, RXRA, EIF1AY, IMPA2, AGAP1, SCGB2A1, SCGB1D2, LRIG1, SLIT2, MSX1, SCGB2A2, RPS4Y1, RHOBTB3, MTCL1, EIF4H, REEP1, AHCYL1,
MYBPC1, TGFBR3, MLPH, PPL, PMP22, LY6E, PTP4A3, SNRNP70, EEF1A2, DSP, FSTL1, EMP3, SLC39A14, DDX3Y, GNA11, NBPF10, CX3CR1, FASN, PGGHG, TUBB4B, PDE4DIP, NPIPA1, TTN, PLPP3, SPRY1,
COL6A2, APLP2, PTCH1, BEX1, AHNAK, CBX1, TNNT1, PAFAH1B1, OBSL1, RAPSN, NOVA1, STX1A, LMNB2, PILRB, NEAT1, DMPK, DNMT1, CP, CUL4A, PAXIP1, EML3, TCF4, APOA2, ELN, TRIO,
FBLN2, SLC39A6, ACAD8, COL3A1, CTBP1, HSPB8, SLC1A3, MTA1, POSTN, CDC25B, RALGDS, PXDN, HMG20B, TNNI2, RET, NAP1L4, SLC75A1, LGR5, GRIA2, PRDX1, MACF1, FLOT1, NSD2, DYNC1LI2, ATP2A2,
MKNK1, PCOLCE, ENPP1, PLD3, DYNC1H1, EXPH5, CALML5, ATP2B4, SEC14L1, BCAT2, CKM, PKD1P1, ANKRD10, PTN, HLA-B, MB, HOXB2, TNKS, PLPP2, UBE2S, CGA, STK25, MLEC, BTBD3, KANK2,
DDX17, ACTA1, TENM3, TNIP2, MBL2, PRC1, MFAP2, TLE2, SKIC2, ACSL1, PAX6, AGT, TWIST1, S100A4, KLHL41, SLCO4A1, FUS, SRRT, YBX3, ACTN4, SELENOP, SYT17, SIRT3, STIP1, EPB41L3,
PLCB3, CBS, SCRIB, SYNE3, MAEA, AKT1, ACIN1, GTF3C1, GGA1, SYNM, NOTCH2NLA, LTBP2, MMP2, ADCY2, ARF1, TCERG1, NUP62, CCNL2, SETD5, KAZN, CSNK1E, NXN, HTATSF1, FAM193A, CLUH,
AGPAT2, B4GALT5, RBFOX2, MEX3D, SLC25A1, SDC3, IRAK1, TENT4A, P2RX4, MBOAT7, BCHE, GAS1, SPRY2, CAPN15, TBC1D16, FGF9, CBX6, USP9Y, ADAMTS5, NCOR2, POLR2E, AKAP8L, FAM193B, TNS3, ANP32A,
AURKB, MGAT4B, COL6A1, KLF6, TXLNA, GABBR1, MICAL3, RAP1GAP, MCM3, SERPING1, REV3L, PBX1, CUEDC1, SERPINF1, ZC3H11A, ABL1, LPCAT1, DGS2, PRPF31, EXOC7, GRAMD4, RPA1, TUBB3, GSTA4, POR,
TNFAIP6, RABEP2, HIP1, AK1, SLC26A2, KPNB1, BIN1, PDLIM3, CCDC86, ATP1A2, FN1, SRRM2, VPS72, PSMD2, ICMT, SMYD3, KIF1B, CHKB, IGSF3, SLC29A1, CCT5, EHD2, TCTA, PPFIA4, LMO3

Decreased expression (249):
RNF167, CSTA, LSM5, THBS1, JCHAIN, LCN2, LY96, EVI2A, OLFM4, SLC35A3, LXN, REG1A, BIRC3, ACP5, ALCAM, MAL, CDKN1A, H2AC6, RPS27L, GALNT3, C1orf54, PRKACB, CD48, DNAJB9, CD52,
MGAM, TXNDC9, PHLDA1, ANXA1, CYP1B1, CD27, EAPP, MPO, PPP2R3C, IL2RG, ARHGAP15, LPAR6, KLRB1, CD86, CALB1, GPRC5A, ZFAND1, VAMP8, MCTS1, RNF7, REG1B, HSD11B2, CEMIP, TIMM9, PLN,
H2BC5, DERL2, PFDN4, RPA3, MSMO1, ADIRF, GOLT1B, NDUFB5, CYP4B1, SNRPG, CYTIP, DNAJB4, MRPS33, TGFA, SMC1A, COX7A2L, RNASE6, HSPH1, ATP5MJ, AOC1, DEFB1, GCA, F2RL1, ATOX1, CXCL13,
LYPD1, FYB1, CD3D, CNIH1, TMEM106B, BCL10, SRGN, CKS2, SKAP2, RGS4, ANXA3, PTP4A1, NEDD9, MRPL33, CTSS, SORL1, ROBO1, TFPI2, KYAT3, MMP12, CAPZA2, SLC25A46, KRCC1, ALDOB, ATP6V0B,
RTCA, PDCD4, SERINC5, RPL26L1, ITGAE, HTRA1, DEFA4, NDUFB1, ADPRM, ORC4, EIF5A, GTF2H5, OSBPL8, PDZK1IP1, GLIPR1, COMMD8, IFI27, UNC45A, MMD, COXFA4, CXCL12, UPP1, CYFIP2, NUDT4, MYO5A,
DNAJC15, SKIC8, RGS10, KCTD12, IL6ST, DMAC2L, ALG5, CNIH4, TMEM14B, HLA-DMB, HLA-DQA1, ATP5F1E, DEFA6, RSL24D1, SELL, CMPK1, LAMP3, GPA33, POU2AF1, IFI16, AK4, STK17A, SEC23A, PIGP, MFSD1,
RFK, RAB21, UXT, CTBS, PLGRKT, TNFAIP3, MAT2B, UMOD, TPRKB, SNAP23, SSBP2, PEX2, CD200, CCL20, SPINK4, PPCS, IL7R, CCDC6, LY75, H2AC8, ISG20, TSNAX, COX7B, BCL2A1, THBS2,
FCGR2B, LEFTY1, OSTM1, GALC, MPC1, DAZAP2, GNPTAB, FXYD2, TBPL1, DPEP1, ERP44, GPR137B, PRKCH, ENTPD1, CDH1, IFT20, CRIPT, RPS17, MS4A1, RPL36, HIGD1A, SLC31A2, ZNF226, ERI2, PLAAT4,
RCN2, SLC26A3, SPINT2, IDI1, DYNLT3, SSR3, SAR1B, TCIM, ATF3, SLC7A7, SPCS1, TMEM243, ADO, PDGFC, RAB32, EAF2, GREM1, C1QBP, ICOS, CLCA1, CCNI, ARHGEF3, EIF3M, S100P, ARPP19,
ITK, ODC1, SLC6A14, RWDD1, RARRES1, SLC4A1, NIBAN1, CLMN, CETN2, GPX2, SLC30A1, SNHG32, SH3GLB1, BBIP1, SEC11A, ICAM2, DCK, TACSTD2, NGRN, ADD3, CNOT4, BCAS2, SLC12A1, MICB

Gene set: AFD1
acrofacial dysostosis 1, Nager type (NCBI Entrez Gene Database, 171)
Link: https://ncbi.nlm.nih.gov/gene/171
